Gene list: BRD-K02637541_celecoxib_PC3_6.0_h_10.0_um
Species: Homo sapiens
Database: Harmonizome dataset LINCS L1000 CMAP Signatures of Differentially Expressed Genes for Small Molecules
Set type: small molecule perturbation
Association: gene-small molecule associations by differential expression of gene following small molecule perturbation
Measurement: gene expression by L1000 assay

Increased expression (14):
- 1060P11.3
- ADGRG2 (adhesion G protein-coupled receptor G2)
- APBB2 (amyloid beta precursor protein binding family B member 2)
- ARNT2 (aryl hydrocarbon receptor nuclear translocator 2)
- CA2 (carbonic anhydrase 2)
- CCND2 (cyclin D2)
- CRABP2 (cellular retinoic acid binding protein 2)
- FKBP4 (FKBP prolyl isomerase 4)
- IPO13 (importin 13)
- PDE4B (phosphodiesterase 4B)
- PLA2G4A (phospholipase A2 group IVA)
- PLEKHM1 (pleckstrin homology and RUN domain containing M1)
- SCG2 (secretogranin II)
- SNAI2 (snail family transcriptional repressor 2)

Decreased expression (2):
F12 IL6ST
